# XRK3F2_NCI-H460

Organism: Homo sapiens
Source: Harmonizome dataset Tahoe Therapeutics Tahoe 100M Perturbation Atlas
Set type: drug perturbation
Association: gene-drug perturbation associations by differential expression of gene following drug perturbation
Measurement: gene expression by RNA-seq

XRK3F2 perturbation in NCI-H460 cell line (Tahoe Therapeutics)

Increased expression (100):
AGTPBP1, FTL, HERC4, CYP1B1, KYNU, COL8A1, EIF1, MYOF, PDLIM5, GBE1, CD109, RPS6, TRIO, ZEB2, NTN4, SAMD4A, MAP7, PCBP2, RPL31, LGALS3, VIM, ABLIM1, RPS23, XYLT1, PABPC1,
KIF16B, NEK7, LRRFIP1, FLRT2, EEF2, SORBS2, SPTBN1, RPL9, MFSD12, NFX1, FMNL2, IGF1R, RPL19, OLFML2A, EXT1, LDHA, TXNRD1, PALLD, RABGEF1, RPLP0, RPS13, SPAG9, ABL2, RPL37A, EZR,
SQSTM1, HSP90AA1, RPL7, ESYT2, RPS8, LOC102724023, RHOA, PTEN, RPS4X, GAPDH, OXSR1, MYPN, ATXN1, FRY, SCD, CREB5, PPP1R3C, ZFHX3, TGFBI, ANTXR1, RPS29, RASAL2, PKM, MMAB, FNIP1,
MGST1, SMAD2, RPS19, ERC1, CTIF, AUTS2, RPL5, RNF19A, RPL4, RPL7A, DST, KLF3, SRRM2, ULK1, RACK1, CLIP1, RPL11, ARHGAP32, RHOB, RAB7A, CMSS1, RPS5, ASTN2, MT2A, PRR5L

Decreased expression (100):
EFNA5, FN1, PDE4D, HSP90B1, PSD3, HSPA5, CDH13, PITPNC1, SEMA3A, NRCAM, MAML3, ASPH, ADAMTS6, CDH11, AGAP1, PCBP3, STC1, PTMA, TFPI2, IGFBP3, ZC3HAV1, CD55, NPAS2, DOCK4, SERPINE2,
SPOCK1, NALF1, CANX, NAMPT, TMSB10, PDE3A, PLCB1, SLC39A8, DCBLD2, RTN1, PTPN12, RGS2, SRGN, EPB41L3, PTPRM, GRAMD1B, MCL1, ELL2, DOCK5, BZW1, BMERB1, FNDC3A, CXCL8, CTNND2, VCL,
ESM1, SLC2A13, LAMB1, NCOA7, INHBA, PRKAA2, MDM2, GLIS3, RIGI, GNAS, TFPI, MAP4K4, RAB3B, HSP90AB1, TMX4, PDIA4, DPP10, PDE10A, PYGL, NCKAP5, HNRNPA2B1, EPHA4, PTPRD, ERC2, MGAT5,
THSD4, PRELID2, OASL, ITGA2, SOX4, IFIH1, BCAS3, TM4SF1, EGR1, IFIT3, RBMS3, CCDC68, RRBP1, CSGALNACT1, NHSL1, TMSB4X, RPH3AL, SLC7A2, PDIA6, AP1S3, KIAA0825, PJA2, RASSF8, UNC5D, PTGR1
